LJP006 MCF10A 24H-BMS-387032-0.37
Homo sapiens, Enrichr library LINCS L1000 Chem Pert

Set type: genes differentially expressed after treatment with a drug or compound
Resource: https://clue.io/

Up-regulated or higher (141):
- CXCR4 (C-X-C motif chemokine receptor 4)
- GPM6B (glycoprotein M6B)
- COLEC12 (collectin subfamily member 12)
- EPHX1 (epoxide hydrolase 1)
- TSKU (tsukushi, small leucine rich proteoglycan)
- CDC42 (cell division cycle 42)
- MDM2 (MDM2 proto-oncogene)
- EZR (ezrin)
- KLF10 (KLF transcription factor 10)
- CDKN1A (cyclin dependent kinase inhibitor 1A)
- LRRN3 (leucine rich repeat neuronal 3)
- TSC22D3 (TSC22 domain family member 3)
- IER5 (immediate early response 5)
- NOX4 (NADPH oxidase 4)
- SAT1 (spermidine/spermine N1-acetyltransferase 1)
- PIK3C2B (phosphatidylinositol-4-phosphate 3-kinase catalytic subunit type 2 beta)
- SLC2A3 (solute carrier family 2 member 3)
- HMOX1 (heme oxygenase 1)
- TXNIP (thioredoxin interacting protein)
- TPD52L1 (TPD52 like 1)
- FABP4 (fatty acid binding protein 4)
- GPX3 (glutathione peroxidase 3)
- SLC2A1 (solute carrier family 2 member 1)
- PEG10 (paternally expressed 10)
- GPRC5B (G protein-coupled receptor class C group 5 member B)
- GADD45A (growth arrest and DNA damage inducible alpha)
- ME1 (malic enzyme 1)
- ARPP19 (cAMP regulated phosphoprotein 19)
- DNAJB2 (DnaJ heat shock protein family (Hsp40) member B2)
- FAM110B (family with sequence similarity 110 member B)
- RRAGC (Ras related GTP binding C)
- BAMBI (BMP and activin membrane bound inhibitor)
- AKAP9 (A-kinase anchoring protein 9)
- CD93 (CD93 molecule)
- GAS7 (growth arrest specific 7)
- ACKR3 (atypical chemokine receptor 3)
- RNASE1 (ribonuclease A family member 1, pancreatic)
- HSPA6 (heat shock protein family A (Hsp70) member 6)
- MME (membrane metalloendopeptidase)
- LHX2 (LIM homeobox 2)
- KLF9 (KLF transcription factor 9)
- OSR2 (odd-skipped related transciption factor 2)
- GDF15 (growth differentiation factor 15)
- GNAI1 (G protein subunit alpha i1)
- H2BC12 (H2B clustered histone 12)
- SPINT1 (serine peptidase inhibitor, Kunitz type 1)
- PSAP (prosaposin)
- AQP1 (aquaporin 1 (Colton blood group))
- IFI27 (interferon alpha inducible protein 27)
- LEPROT (leptin receptor overlapping transcript)
- SLC30A1 (solute carrier family 30 member 1)
- GJA1 (gap junction protein alpha 1)
- CD163 (CD163 molecule)
- WIF1 (Wnt inhibitory factor 1)
- FOLR1 (folate receptor alpha)
- H2BC12L (H2B clustered histone 12 like)
- CHMP1B (charged multivesicular body protein 1B)
- MT1M (metallothionein 1M)
- HSPB8 (heat shock protein family B (small) member 8)
- SGCE (sarcoglycan epsilon)
- TWIST1 (twist family bHLH transcription factor 1)
- PLEKHF2 (pleckstrin homology and FYVE domain containing 2)
- PTPRE (protein tyrosine phosphatase receptor type E)
- CFD (complement factor D)
- IGFBP3 (insulin like growth factor binding protein 3)
- PLXNB2 (plexin B2)
- DSP (desmoplakin)
- RSL1D1 (ribosomal L1 domain containing 1)
- KLF11 (KLF transcription factor 11)
- MSX2 (msh homeobox 2)
- MBNL2 (muscleblind like splicing regulator 2)
- PLCB1 (phospholipase C beta 1)
- H2AC6 (H2A clustered histone 6)
- BLNK (B cell linker)
- ANGPTL2 (angiopoietin like 2)
- MXRA5 (matrix remodeling associated 5)
- SESN1 (sestrin 1)
- AOC1 (amine oxidase copper containing 1)
- YWHAE (tyrosine 3-monooxygenase/tryptophan 5-monooxygenase activation protein epsilon)
- GLUL (glutamate-ammonia ligase)
- NMU (neuromedin U)
- ABCB1 (ATP binding cassette subfamily B member 1)
- VAMP8 (vesicle associated membrane protein 8)
- SCP2 (sterol carrier protein 2)
- SFN (stratifin)
- PROM1 (prominin 1)
- PLPP3 (phospholipid phosphatase 3)
- CLU (clusterin)
- RASL11B (RAS like family 11 member B)
- CYBB (cytochrome b-245 beta chain)
- ALDH2 (aldehyde dehydrogenase 2 family member)
- RIOK3 (RIO kinase 3)
- BTG1 (BTG anti-proliferation factor 1)
- EPB41L3 (erythrocyte membrane protein band 4.1 like 3)
- LAPTM5 (lysosomal protein transmembrane 5)
- ABHD4 (abhydrolase domain containing 4, N-acyl phospholipase B)
- EXPH5 (exophilin 5)
- ZNF91 (zinc finger protein 91)
- JUP (junction plakoglobin)
- CPE (carboxypeptidase E)
- CD9 (CD9 molecule)
- FRS2 (fibroblast growth factor receptor substrate 2)
- JAG1 (jagged canonical Notch ligand 1)
- ZMAT3 (zinc finger matrin-type 3)
- TLE1 (TLE family member 1, transcriptional corepressor)
- KLHL24 (kelch like family member 24)
- GULP1 (GULP PTB domain containing engulfment adaptor 1)
- GAB2 (GRB2 associated binding protein 2)
- EPAS1 (endothelial PAS domain protein 1)
- ATF3 (activating transcription factor 3)
- MAFB (MAF bZIP transcription factor B)
- TFPI2 (tissue factor pathway inhibitor 2)
- RALGDS (ral guanine nucleotide dissociation stimulator)
- CREB1 (cAMP responsive element binding protein 1)
- SERTAD2 (SERTA domain containing 2)
- A2M (alpha-2-macroglobulin)
- FGFR1 (fibroblast growth factor receptor 1)
- RAPGEF2 (Rap guanine nucleotide exchange factor 2)
- TMEM45A (transmembrane protein 45A)
- H2BC5 (H2B clustered histone 5)
- SELENOP (selenoprotein P)
- F13A1 (coagulation factor XIII A chain)
- HBB (hemoglobin subunit beta)
- MT1F (metallothionein 1F)
- SPARCL1 (SPARC like 1)
- PEX11A (peroxisomal biogenesis factor 11 alpha)
- GPC1 (glypican 1)
- H1-2 (H1.2 linker histone, cluster member)
- SIDT2 (SID1 transmembrane family member 2)
- ADIRF (adipogenesis regulatory factor)
- VGLL4 (vestigial like family member 4)
- C1orf115 (chromosome 1 open reading frame 115)
- CTSS (cathepsin S)
- NDRG1 (N-myc downstream regulated 1)
- BLVRB (biliverdin reductase B)
- CXCL14 (C-X-C motif chemokine ligand 14)
- TENT5A (terminal nucleotidyltransferase 5A)
- PIK3IP1 (phosphoinositide-3-kinase interacting protein 1)
- RNF11 (ring finger protein 11)
- XIST (X inactive specific transcript)
- PPARD (peroxisome proliferator activated receptor delta)

Down-regulated or lower (105):
- PSMG1 (proteasome assembly chaperone 1)
- HPGD (15-hydroxyprostaglandin dehydrogenase)
- ANP32E (acidic nuclear phosphoprotein 32 family member E)
- GAS1 (growth arrest specific 1)
- MELK (maternal embryonic leucine zipper kinase)
- VIM (vimentin)
- CTPS1 (CTP synthase 1)
- COQ2 (coenzyme Q2, polyprenyltransferase)
- IFI16 (interferon gamma inducible protein 16)
- NPM1 (nucleophosmin 1)
- BLMH (bleomycin hydrolase)
- CCNA2 (cyclin A2)
- ADGRG2 (adhesion G protein-coupled receptor G2)
- MCM4 (minichromosome maintenance complex component 4)
- CD69 (CD69 molecule)
- TOP2A (DNA topoisomerase II alpha)
- BCHE (butyrylcholinesterase)
- SPARC (secreted protein acidic and cysteine rich)
- TUBB (tubulin beta class I)
- HSPD1 (heat shock protein family D (Hsp60) member 1)
- SMC4 (structural maintenance of chromosomes 4)
- MUC5B (mucin 5B, oligomeric mucus/gel-forming)
- HNRNPAB (heterogeneous nuclear ribonucleoprotein A/B)
- TYMS (thymidylate synthetase)
- GTPBP8 (GTP binding protein 8)
- CCND1 (cyclin D1)
- PFAS (phosphoribosylformylglycinamidine synthase)
- CYB5R2 (cytochrome b5 reductase 2)
- FKBP11 (FKBP prolyl isomerase 11)
- PDLIM5 (PDZ and LIM domain 5)
- EIF4EBP1 (eukaryotic translation initiation factor 4E binding protein 1)
- ATF5 (activating transcription factor 5)
- SIGMAR1 (sigma receptor chaperone 1)
- CDC25A (cell division cycle 25A)
- DNAJC9 (DnaJ heat shock protein family (Hsp40) member C9)
- IFRD2 (interferon related developmental regulator 2)
- CEACAM1 (CEA cell adhesion molecule 1)
- RRM2 (ribonucleotide reductase regulatory subunit M2)
- GYG1 (glycogenin 1)
- CSE1L (chromosome segregation 1 like)
- CEP55 (centrosomal protein 55)
- SNAP25 (synaptosome associated protein 25)
- MEIS1 (Meis homeobox 1)
- DUSP6 (dual specificity phosphatase 6)
- UBE2S (ubiquitin conjugating enzyme E2 S)
- CYCS (cytochrome c, somatic)
- UAP1 (UDP-N-acetylglucosamine pyrophosphorylase 1)
- SRM (spermidine synthase)
- FEN1 (flap structure-specific endonuclease 1)
- SERPINE2 (serpin family E member 2)
- IMPDH2 (inosine monophosphate dehydrogenase 2)
- DEPTOR (DEP domain containing MTOR interacting protein)
- SLIRP (SRA stem-loop interacting RNA binding protein)
- RGS2 (regulator of G protein signaling 2)
- IGLV2-23 (immunoglobulin lambda variable 2-23)
- HSP90AA1 (heat shock protein 90 alpha family class A member 1)
- CDK4 (cyclin dependent kinase 4)
- SPTAN1 (spectrin alpha, non-erythrocytic 1)
- PKM (pyruvate kinase M1/2)
- SOX11 (SRY-box transcription factor 11)
- MCM3 (minichromosome maintenance complex component 3)
- TIMM17B (translocase of inner mitochondrial membrane 17B)
- EMG1 (EMG1 N1-specific pseudouridine methyltransferase)
- TSPAN8 (tetraspanin 8)
- CKAP4 (cytoskeleton associated protein 4)
- MYBL2 (MYB proto-oncogene like 2)
- LRIG1 (leucine rich repeats and immunoglobulin like domains 1)
- PCLAF (PCNA clamp associated factor)
- COTL1 (coactosin like F-actin binding protein 1)
- ENOSF1 (enolase superfamily member 1)
- CDC6 (cell division cycle 6)
- CKS2 (CDC28 protein kinase regulatory subunit 2)
- DLC1 (DLC1 Rho GTPase activating protein)
- PCNA (proliferating cell nuclear antigen)
- EZH2 (enhancer of zeste 2 polycomb repressive complex 2 subunit)
- BAZ1A (bromodomain adjacent to zinc finger domain 1A)
- NIBAN1 (niban apoptosis regulator 1)
- BRCA1 (BRCA1 DNA repair associated)
- SET (SET nuclear proto-oncogene)
- CCNF (cyclin F)
- CEACAM6 (CEA cell adhesion molecule 6)
- JCHAIN (joining chain of multimeric IgA and IgM)
- PRPS2 (phosphoribosyl pyrophosphate synthetase 2)
- RANBP1 (RAN binding protein 1)
- DNAJA1 (DnaJ heat shock protein family (Hsp40) member A1)
- SRSF7 (serine and arginine rich splicing factor 7)
- TUBB4B (tubulin beta 4B class IVb)
- CALR (calreticulin)
- AURKA (aurora kinase A)
- CLTA (clathrin light chain A)
- ESPL1 (extra spindle pole bodies like 1, separase)
- GINS2 (GINS complex subunit 2)
- HOXC6 (homeobox C6)
- AMIGO2 (adhesion molecule with Ig like domain 2)
- POLE2 (DNA polymerase epsilon 2, accessory subunit)
- FAM216A (family with sequence similarity 216 member A)
- IGHM (immunoglobulin heavy constant mu)
- NPY (neuropeptide Y)
- PFKP (phosphofructokinase, platelet)
- CCN1 (cellular communication network factor 1)
- ME2 (malic enzyme 2)
- ZDHHC6 (zDHHC palmitoyltransferase 6)
- STMN1 (stathmin 1)
- WDR77 (WD repeat domain 77)
- DNAJC12 (DnaJ heat shock protein family (Hsp40) member C12)
